# LJP005 MCF7 24H-NVP-AUY922-0.12

Organism: Homo sapiens
Source: Enrichr library LINCS L1000 Chem Pert
Set type: genes differentially expressed after treatment with a drug or compound
Resource: https://clue.io/

Up-regulated or higher (108):
A2M, ABCC4, ABCC5, ACKR3, ADI1, ADM, AFF1, AKAP9, AOC1, AQP1, ATP9A, BAZ2B, BBX, BNIP3L, BRD8, C1QA, CCDC28A, CCNG2, CD163, CDK19, CGA, COBL, COL1A2, COL3A1, CPS1,
CRYZ, CSRP2, CXCL8, CXCR4, DAZAP2, DDIT4, DNAJB4, EPAS1, EPCAM, FAM13A, FAM171A1, FOLR1, FOXJ3, FOXO4, FXR1, GABARAPL1, GATA2, GLRX, GNG11, GOLGB1, GPNMB, HBP1, HEY1, HLA-E, HMGCR,
HMGCS1, HMGN3, HOOK2, HOXC6, HSD17B11, IGF2BP3, IGFBP3, IGL, IL1R2, IL6ST, KLHL24, LPGAT1, LZTFL1, MAOA, MARCHF8, MME, MMUT, MOXD1, MXI1, NDRG1, NEFL, NRN1, P4HA2, PERP, PNRC1,
PRAME, PRUNE2, RAB13, RAB17, RARRES1, RGS1, SAT1, SC5D, SCGB1A1, SCNN1A, SECISBP2L, SFRP1, SGK1, SKAP2, SLC2A3, SLIT2, ST13, STC1, STOM, SULT1A1, SYT1, TBX3, TCIM, TFAP2A, TFPI,
TGM2, TMEM45A, UBXN7, WFDC2, WIPI2, WSB1, YIPF6, YPEL5

Down-regulated or lower (110):
- ABLIM1 (actin binding LIM protein 1)
- ACSL5 (acyl-CoA synthetase long chain family member 5)
- ADRB2 (adrenoceptor beta 2)
- AEBP1 (AE binding protein 1)
- ANXA5 (annexin A5)
- ASNS (asparagine synthetase (glutamine-hydrolyzing))
- BRCA1 (BRCA1 DNA repair associated)
- C1orf116 (chromosome 1 open reading frame 116)
- CCDC85B (coiled-coil domain containing 85B)
- CCND1 (cyclin D1)
- CCNE2 (cyclin E2)
- CDC25A (cell division cycle 25A)
- CDC6 (cell division cycle 6)
- CELF2 (CUGBP Elav-like family member 2)
- CENPU (centromere protein U)
- CILP (cartilage intermediate layer protein)
- CKLF (chemokine like factor)
- CLIC3 (CLIC family member 3)
- CSTA (cystatin A)
- CXCL14 (C-X-C motif chemokine ligand 14)
- DCTPP1 (dCTP pyrophosphatase 1)
- DDX21 (DExD-box helicase 21)
- DESI1 (desumoylating isopeptidase 1)
- DHFR (dihydrofolate reductase)
- DTL (denticleless E3 ubiquitin protein ligase adapter)
- EGR3 (early growth response 3)
- EIF2S1 (eukaryotic translation initiation factor 2 subunit alpha)
- EIF4EBP1 (eukaryotic translation initiation factor 4E binding protein 1)
- ENO1 (enolase 1)
- EXOSC2 (exosome component 2)
- F12 (coagulation factor XII)
- FABP5 (fatty acid binding protein 5)
- FCN1 (ficolin 1)
- FEN1 (flap structure-specific endonuclease 1)
- GALE (UDP-galactose-4-epimerase)
- GINS1 (GINS complex subunit 1)
- GINS2 (GINS complex subunit 2)
- GLRX2 (glutaredoxin 2)
- GPRC5A (G protein-coupled receptor class C group 5 member A)
- HNMT (histamine N-methyltransferase)
- HNRNPAB (heterogeneous nuclear ribonucleoprotein A/B)
- HOPX (HOP homeobox)
- ICAM3 (intercellular adhesion molecule 3)
- IFI44L (interferon induced protein 44 like)
- INPP4B (inositol polyphosphate-4-phosphatase type II B)
- ISG15 (ISG15 ubiquitin like modifier)
- ITM2A (integral membrane protein 2A)
- JPT1 (Jupiter microtubule associated homolog 1)
- KIAA0485
- KLF4 (KLF transcription factor 4)
- LAGE3 (L antigen family member 3)
- LOXL1 (lysyl oxidase like 1)
- LSM6 (LSM6 homolog, U6 small nuclear RNA and mRNA degradation associated)
- LSM7 (LSM7 homolog, U6 small nuclear RNA and mRNA degradation associated)
- MCM3 (minichromosome maintenance complex component 3)
- MCM6 (minichromosome maintenance complex component 6)
- MELK (maternal embryonic leucine zipper kinase)
- MGAT2 (alpha-1,6-mannosyl-glycoprotein 2-beta-N-acetylglucosaminyltransferase)
- MRPL12 (mitochondrial ribosomal protein L12)
- MRPL57 (mitochondrial ribosomal protein L57)
- MX1 (MX dynamin like GTPase 1)
- MYBL1 (MYB proto-oncogene like 1)
- MYBL2 (MYB proto-oncogene like 2)
- MYC (MYC proto-oncogene, bHLH transcription factor)
- NME1 (NME/NM23 nucleoside diphosphate kinase 1)
- NOP16 (NOP16 nucleolar protein)
- NXT1 (nuclear transport factor 2 like export factor 1)
- PAFAH1B3 (platelet activating factor acetylhydrolase 1b catalytic subunit 3)
- PCNA (proliferating cell nuclear antigen)
- PHLDA1 (pleckstrin homology like domain family A member 1)
- PHLDA2 (pleckstrin homology like domain family A member 2)
- PLAT (plasminogen activator, tissue type)
- PLXNC1 (plexin C1)
- PNP (purine nucleoside phosphorylase)
- POLE2 (DNA polymerase epsilon 2, accessory subunit)
- POLR1G (RNA polymerase I subunit G)
- PPIF (peptidylprolyl isomerase F)
- PRIM1 (DNA primase subunit 1)
- PYCR1 (pyrroline-5-carboxylate reductase 1)
- RANBP1 (RAN binding protein 1)
- RBBP8 (RB binding protein 8, endonuclease)
- RFC2 (replication factor C subunit 2)
- RFTN1 (raftlin, lipid raft linker 1)
- RHOBTB3 (Rho related BTB domain containing 3)
- RIOX1 (ribosomal oxygenase 1)
- RNASEH2A (ribonuclease H2 subunit A)
- RPIA (ribose 5-phosphate isomerase A)
- RRM2 (ribonucleotide reductase regulatory subunit M2)
- RRS1 (regulator of ribosome synthesis 1)
- S100A8 (S100 calcium binding protein A8)
- S100A9 (S100 calcium binding protein A9)
- SCGB2A2 (secretoglobin family 2A member 2)
- SERPINE2 (serpin family E member 2)
- SFRP4 (secreted frizzled related protein 4)
- SIGMAR1 (sigma receptor chaperone 1)
- SLC5A6 (solute carrier family 5 member 6)
- SMAD3 (SMAD family member 3)
- SNAI2 (snail family transcriptional repressor 2)
- SRM (spermidine synthase)
- SRSF7 (serine and arginine rich splicing factor 7)
- TCFL5 (transcription factor like 5)
- TIMM8B (translocase of inner mitochondrial membrane 8 homolog B)
- TIPIN (TIMELESS interacting protein)
- TLCD3A (TLC domain containing 3A)
- TLR4 (toll like receptor 4)
- TMEM109 (transmembrane protein 109)
- TMEM126B (transmembrane protein 126B)
- TSEN2 (tRNA splicing endonuclease subunit 2)
- TUBA4A (tubulin alpha 4a)
- UCHL3 (ubiquitin C-terminal hydrolase L3)
